Set: metolazone-2014
Species: Homo sapiens
Database: Harmonizome dataset CMAP Signatures of Differentially Expressed Genes for Small Molecules
Set type: small molecule perturbation
Association: gene-small molecule associations by differential expression of gene following small molecule perturbation
Measurement: gene expression by microarray

Increased expression (100):
AFF2, ALDH4A1, ARFRP1, ARIH2, ARRB2, ARVCF, ATP6V0A2, AVPR1B, BCL7A, C4BPA, CASP2, CBY1, CD82, CDT1, CLCN6, CWF19L1, DBP, DDX3X, EEIG1, ENPP2, ENTREP1, FAM153A, FZD2, GCKR, GP1BA,
GPR12, GUCA2A, H2AC14, H4C11, HIVEP3, HLA-F, HP1BP3, HTRA2, HYAL3, IDH3G, IFNA17, IGKV1D-13, IL1R2, INPP5D, ITGA7, ITSN1, KCNQ1, KDM5C, KLF6, KLHL18, LAMA4, LPAR2, LRRC14, LTB4R, MAGOH2P,
MAML3, MAST3, MMP25, MORC2, MSH3, MSL3, MST1, MUL1, MZF1, NHEJ1, PCIF1, PECAM1, PICALM, PILRB, PLCB4, POLG, PRLH, R3HDM1, RBFA, RPL10, RTEL1, SARM1, SDHAF3, SEMA3G, SH2D3A,
SLC25A44, SLC6A8, SNTB1, SPHK1, SPTLC1, SRGN, ST7, STAT6, STRN4, SULT1B1, TARDBP, TCL1A, TERT, TFAP4, THEM6, THOC6, TMT1A, TUBGCP2, UBE2D2, UBE2O, VAC14, XAF1, ZFYVE26, ZNF224, ZNF512B

Decreased expression (100):
- AAAS (aladin WD repeat nucleoporin)
- ABHD4 (abhydrolase domain containing 4, N-acyl phospholipase B)
- ACAP2 (ArfGAP with coiled-coil, ankyrin repeat and PH domains 2)
- ADAM9 (ADAM metallopeptidase domain 9)
- ANKRD40 (ankyrin repeat domain 40)
- APPL1 (adaptor protein, phosphotyrosine interacting with PH domain and leucine zipper 1)
- ASCC3 (activating signal cointegrator 1 complex subunit 3)
- ASNSD1 (asparagine synthetase domain containing 1)
- ATAD2B (ATPase family AAA domain containing 2B)
- ATF3 (activating transcription factor 3)
- ATG7 (autophagy related 7)
- ATXN2 (ataxin 2)
- BCL10 (BCL10 immune signaling adaptor)
- BCL7C (BAF chromatin remodeling complex subunit BCL7C)
- BSG (basigin (Ok blood group))
- C1orf216 (chromosome 1 open reading frame 216)
- CASP8AP2 (caspase 8 associated protein 2)
- CCNP (cyclin P)
- CDC50A (cell division cycle 50 P4-ATPase accessory subunit A)
- CDCA8 (cell division cycle associated 8)
- CDKN1A (cyclin dependent kinase inhibitor 1A)
- CERT1 (ceramide transporter 1)
- CLDND1 (claudin domain containing 1)
- CNR2 (cannabinoid receptor 2)
- COMMD10 (COMM domain containing 10)
- COMMD3 (COMM domain containing 3)
- COMMD8 (COMM domain containing 8)
- CPOX (coproporphyrinogen oxidase)
- CRIPT (CXXC repeat containing interactor of PDZ3 domain)
- CSGALNACT2 (chondroitin sulfate N-acetylgalactosaminyltransferase 2)
- CTNNAL1 (catenin alpha like 1)
- CYCS (cytochrome c, somatic)
- DDHD2 (DDHD domain containing 2)
- DENND1A (DENN domain containing 1A)
- DNAJC24 (DnaJ heat shock protein family (Hsp40) member C24)
- DYNC1LI1 (dynein cytoplasmic 1 light intermediate chain 1)
- DYNLL1 (dynein light chain LC8-type 1)
- EGLN1 (egl-9 family hypoxia inducible factor 1)
- ERF (ETS2 repressor factor)
- EXO1 (exonuclease 1)
- FAF1 (Fas associated factor 1)
- FBXL4 (F-box and leucine rich repeat protein 4)
- FKBP3 (FKBP prolyl isomerase 3)
- FTH1P5 (ferritin heavy chain 1 pseudogene 5)
- GINS1 (GINS complex subunit 1)
- GMCL1 (germ cell-less 1, spermatogenesis associated)
- GMEB1 (glucocorticoid modulatory element binding protein 1)
- HACD2 (3-hydroxyacyl-CoA dehydratase 2)
- HEBP1 (heme binding protein 1)
- HGSNAT (heparan-alpha-glucosaminide N-acetyltransferase)
- HILPDA (hypoxia inducible lipid droplet associated)
- IL4R (interleukin 4 receptor)
- INO80D (INO80 complex subunit D)
- IP6K2 (inositol hexakisphosphate kinase 2)
- ITGAV (integrin subunit alpha V)
- KIAA0753 (KIAA0753)
- KPNA4 (karyopherin subunit alpha 4)
- LIMA1 (LIM domain and actin binding 1)
- MAPK3 (mitogen-activated protein kinase 3)
- MAPKBP1 (mitogen-activated protein kinase binding protein 1)
- METTL18 (methyltransferase 18, RPL3 N3(tau)-histidine)
- MOCS2 (molybdenum cofactor synthesis 2)
- MRPL19 (mitochondrial ribosomal protein L19)
- NDE1 (nudE neurodevelopment protein 1)
- NDRG1 (N-myc downstream regulated 1)
- PAQR3 (progestin and adipoQ receptor family member 3)
- PARG (poly(ADP-ribose) glycohydrolase)
- PCTP (phosphatidylcholine transfer protein)
- PEPD (peptidase D)
- PIGL (phosphatidylinositol glycan anchor biosynthesis class L)
- PIGN (phosphatidylinositol glycan anchor biosynthesis class N)
- PIP4K2C (phosphatidylinositol-5-phosphate 4-kinase type 2 gamma)
- PKN1 (protein kinase N1)
- PPIP5K2 (diphosphoinositol pentakisphosphate kinase 2)
- RCBTB1 (RCC1 and BTB domain containing protein 1)
- RINT1 (RAD50 interactor 1)
- RPUSD2 (RNA pseudouridine synthase domain containing 2)
- SERINC1 (serine incorporator 1)
- SLC35H1 (solute carrier family 35 member H1)
- SMNDC1 (survival motor neuron domain containing 1)
- SMURF2 (SMAD specific E3 ubiquitin protein ligase 2)
- SPR (sepiapterin reductase)
- TAF12 (TATA-box binding protein associated factor 12)
- TBCC (tubulin folding cofactor C)
- TBCCD1 (TBCC domain containing 1)
- TK1 (thymidine kinase 1)
- TMEM135 (transmembrane protein 135)
- TRAPPC11 (trafficking protein particle complex subunit 11)
- TRMT61B (tRNA methyltransferase 61B)
- TSPAN32 (tetraspanin 32)
- TSR2 (TSR2 ribosome maturation factor)
- UPF2 (UPF2 regulator of nonsense mediated mRNA decay)
- USB1 (U6 snRNA biogenesis phosphodiesterase 1)
- VLDLR (very low density lipoprotein receptor)
- WASHC3 (WASH complex subunit 3)
- WDR18 (WD repeat domain 18)
- ZCCHC8 (zinc finger CCHC-type containing 8)
- ZDHHC13 (zDHHC palmitoyltransferase 13)
- ZNF217 (zinc finger protein 217)
- ZNF408 (zinc finger protein 408)
